Gene list: Ixazomib_A-172
Species: Homo sapiens
Database: Harmonizome dataset Tahoe Therapeutics Tahoe 100M Perturbation Atlas
Description: Ixazomib perturbation in A-172 cell line (Tahoe Therapeutics)
Set type: drug perturbation
Association: gene-drug perturbation associations by differential expression of gene following drug perturbation
Measurement: gene expression by RNA-seq

Increased expression (100):
- TRIO (trio Rho guanine nucleotide exchange factor)
- KCNMA1 (potassium calcium-activated channel subfamily M alpha 1)
- ABCA1 (ATP binding cassette subfamily A member 1)
- SPTBN1 (spectrin beta, non-erythrocytic 1)
- HSP90AB1 (heat shock protein 90 alpha family class B member 1)
- PALM2AKAP2 (PALM2 and AKAP2 fusion)
- EEF2 (eukaryotic translation elongation factor 2)
- MYH9 (myosin heavy chain 9)
- TPM3 (tropomyosin 3)
- FLNA (filamin A)
- FNDC3B (fibronectin type III domain containing 3B)
- LOXL2 (lysyl oxidase like 2)
- NAV2 (neuron navigator 2)
- HIVEP2 (HIVEP zinc finger 2)
- GBE1 (1,4-alpha-glucan branching enzyme 1)
- RUNX1 (RUNX family transcription factor 1)
- HDAC9 (histone deacetylase 9)
- LDHA (lactate dehydrogenase A)
- APP (amyloid beta precursor protein)
- BHLHE40 (basic helix-loop-helix family member e40)
- DST (dystonin)
- CDH13 (cadherin 13)
- ADAM9 (ADAM metallopeptidase domain 9)
- FLNB (filamin B)
- PRKAG2 (protein kinase AMP-activated non-catalytic subunit gamma 2)
- EGFR (epidermal growth factor receptor)
- PBX3 (PBX homeobox 3)
- MYOF (myoferlin)
- SEPTIN9 (septin 9)
- SPTAN1 (spectrin alpha, non-erythrocytic 1)
- PCBP2 (poly(rC) binding protein 2)
- MDM2 (MDM2 proto-oncogene)
- DPYSL2 (dihydropyrimidinase like 2)
- MSN (moesin)
- PPP1R15A (protein phosphatase 1 regulatory subunit 15A)
- ETS1 (ETS proto-oncogene 1, transcription factor)
- RHOBTB3 (Rho related BTB domain containing 3)
- CANX (calnexin)
- SLC39A11 (solute carrier family 39 member 11)
- CD109 (CD109 molecule)
- VEGFA (vascular endothelial growth factor A)
- BNIP3L (BCL2 interacting protein 3 like)
- MBNL2 (muscleblind like splicing regulator 2)
- PTPN14 (protein tyrosine phosphatase non-receptor type 14)
- PLEC (plectin)
- NFE2L1 (NFE2 like bZIP transcription factor 1)
- CENPF (centromere protein F)
- CRIM1 (cysteine rich transmembrane BMP regulator 1)
- ANKRD11 (ankyrin repeat domain 11)
- LAMC1 (laminin subunit gamma 1)
- P4HB (prolyl 4-hydroxylase subunit beta)
- RND3 (Rho family GTPase 3)
- SIPA1L3 (signal induced proliferation associated 1 like 3)
- SQSTM1 (sequestosome 1)
- HELZ (helicase with zinc finger)
- DSPP (dentin sialophosphoprotein)
- GPRC5A (G protein-coupled receptor class C group 5 member A)
- DDIT4 (DNA damage inducible transcript 4)
- ARRDC3 (arrestin domain containing 3)
- FNIP1 (folliculin interacting protein 1)
- ITGA3 (integrin subunit alpha 3)
- DOCK5 (dedicator of cytokinesis 5)
- ABL2 (ABL proto-oncogene 2, non-receptor tyrosine kinase)
- SMG1 (SMG1 nonsense mediated mRNA decay associated PI3K related kinase)
- ACTN1 (actinin alpha 1)
- YWHAG (tyrosine 3-monooxygenase/tryptophan 5-monooxygenase activation protein gamma)
- IGFN1 (immunoglobulin like and fibronectin type III domain containing 1)
- ERBIN (erbb2 interacting protein)
- HNRNPA2B1 (heterogeneous nuclear ribonucleoprotein A2/B1)
- ARHGEF10 (Rho guanine nucleotide exchange factor 10)
- EFNA5 (ephrin A5)
- EIF4G1 (eukaryotic translation initiation factor 4 gamma 1)
- HSPD1 (heat shock protein family D (Hsp60) member 1)
- TNIP1 (TNFAIP3 interacting protein 1)
- CALR (calreticulin)
- AGAP1 (ArfGAP with GTPase domain, ankyrin repeat and PH domain 1)
- ZEB1 (zinc finger E-box binding homeobox 1)
- FAM107B (family with sequence similarity 107 member B)
- AKT3 (AKT serine/threonine kinase 3)
- SUPT6H (SPT6 homolog, histone chaperone and transcription elongation factor)
- TAC4 (tachykinin precursor 4)
- NCOR2 (nuclear receptor corepressor 2)
- RPS6KA2 (ribosomal protein S6 kinase A2)
- EIF4H (eukaryotic translation initiation factor 4H)
- ZMIZ1 (zinc finger MIZ-type containing 1)
- FOSL1 (FOS like 1, AP-1 transcription factor subunit)
- CYLD (CYLD lysine 63 deubiquitinase)
- ANO6 (anoctamin 6)
- SUCO (SUN domain containing ossification factor)
- ASAP2 (ArfGAP with SH3 domain, ankyrin repeat and PH domain 2)
- PDIA3 (protein disulfide isomerase family A member 3)
- STAT3 (signal transducer and activator of transcription 3)
- MPRIP (myosin phosphatase Rho interacting protein)
- BACE2 (beta-secretase 2)
- ARHGEF2 (Rho/Rac guanine nucleotide exchange factor 2)
- PDIA6 (protein disulfide isomerase family A member 6)
- HERC4 (HECT and RLD domain containing E3 ubiquitin protein ligase 4)
- HUWE1 (HECT, UBA and WWE domain containing E3 ubiquitin protein ligase 1)
- MACF1 (microtubule actin crosslinking factor 1)
- FBXL7 (F-box and leucine rich repeat protein 7)

Decreased expression (100):
TMSB10, VIM, MT2A, GAPDH, PLAT, HLA-B, IGFBP3, S100A10, SPARC, B2M, CSTB, S100A6, LMNA, PRSS23, ADAMTS6, FN1, IFIT3, ABI3BP, COL1A2, COL3A1, PTMA, TPT1, SAMD9, SUCNR1, DIRAS3,
ZC3HAV1, MT1X, S100A4, CAVIN1, LOX, MX2, KCNQ5, IFI16, IFITM1, IFITM3, SCD, NUCKS1, HLA-C, SLC38A1, RPL35A, SERPINE2, IFIT2, CKAP4, IFIH1, RIGI, FTL, ISG15, MAP1B, SEC61G, IFI6,
S100A11, MARCKS, CACNA2D3, LRRC17, ZBTB20, TUBB4B, CALM1, CALM2, FBN1, COL8A1, RSAD2, RRBP1, GNAS, MYL12B, SH3KBP1, H3-3B, HSPB1, LY6E, NPR2, ACTG1, EIF1, MYL12A, SERPINB6, TAGLN2, COL1A1,
TUBB, RPS24, S100A9, CD99, RPS19, KRT81, CD63, RPL23, TFPI, RPL34, RPLP2, RPL28, PLAUR, RPL36, TMEM158, YWHAB, WARS1, ID1, NAP1L1, IL7R, CD44, SEMA5A, FAM162A, TAX1BP1, SERF2
